# BRD-A13122391_16-HYDROXYTRIPTOLIDE_JHUEM2_6.0_h_0.08_um

Organism: Homo sapiens
Source: Harmonizome dataset LINCS L1000 CMAP Signatures of Differentially Expressed Genes for Small Molecules
Set type: small molecule perturbation
Association: gene-small molecule associations by differential expression of gene following small molecule perturbation
Measurement: gene expression by L1000 assay

Increased expression (57):
TRDV3, NRN1, PRSS21, MAGEA6, SOX11, C1QA, NXT2, CEACAM7, FXYD3, IGFBP2, TIMP3, SERPINE2, PBX1, MAF, FKBP1A, SEL1L3, ACKR3, RAB31, DDC, TMEM158, CD44, CSRP1, MAP7, C3, MAGEA4,
SEPTIN2, ACTR2, IFITM1, JAG1, 1060P11.3, H2BC5, EPAS1, MAOA, RTN1, CLU, CLIC4, CXCL13, SLC1A3, MICAL2, S100A8, NLRP2, TFPI2, CCNA1, HLA-DQA1, NELL2, NRCAM, C1QB, XIST, PAPSS1, PCSK1,
PNMA2, TFRC, GPM6A, CXCL10, MAGEA3, ETHE1, PKIA

Decreased expression (85):
ARID4B, ARID5B, ARL4A, BAMBI, BRD3, CA2, CCNF, CCNJ, CDC25A, CDCA4, CDKN1A, CENPA, CHD1, CHORDC1, CHST2, CKS2, CYP1B1, DCLRE1C, DDIT4, DDX3Y, DNAJA1, DNAJB1, DUSP4, DUSP6, DYRK1A,
EIF1AY, ENC1, FAS, FHL2, G0S2, GDF15, GRPEL1, GSTM3, HAUS3, HSPA8, IGF1R, JMJD6, KANK1, KDM5D, KEAP1, KIF14, KLF10, MAFB, MARCKSL1, MED17, MEGF9, MICALL1, MRPS2, MTERF3, NME4,
NUP62, NUP98, OXTR, PFKFB3, PHLPP1, PLIN2, PLK2, PPIF, PRP4K, PTDSS1, RAPGEF2, RBM7, RFX5, RPP38, RPS11, RPS4Y1, S100A12, SERTAD2, SLC5A3, SMARCA5, SON, SOX4, SPRY1, TCFL5, TCN1,
TLE4, TLR4, TMEM185B, TRIM29, TSC22D2, WIPF2, ZBTB11, ZFP36L2, ZNF217, ZNF586
